Organism: Homo sapiens
Source: Enrichr library LINCS L1000 Chem Pert
Set type: genes differentially expressed after treatment with a drug or compound
Resource: https://clue.io/

Up-regulated or higher (38):
AASS ABAT ABCA1 ALDOB ANKRD12 APOE AZGP1P1 BDKRB2 BNC2 CD81 CDHR1 CEP97 CGGBP1 CLEC16A CLN3 CREBL2 DMAC2L DTL DTNA EDEM3 EP300 ERAP1 ERGIC3 FN1 HAVCR1
HDC HEATR1 HEBP1 HLF HLTF MBNL2 POLD4 PROS1 PTK2B SH3BP5 SMC1A SYNGR3 TM2D3

Down-regulated or lower (28):
TP53BP1, NOS3, CLEC1B, COL4A3, ZNF79, CACNB1, ZNHIT2, FAM120A, ZNF787, DLK2, DYRK1B, ALDOA, ZNHIT6, ZNF783, ZNHIT3, HK2, CARHSP1, ALPL, IGFBP1, PDIA6, CHCHD7, TMEM97, ASGR2, SUGCT, ZWINT,
AURKA, ZWILCH, ZNF862

Set: CPC006 HT29 6H-parthenolide-10.0
